Set: Cloxacillin-1200 mg/kg in Water-Rat-Kidney-3d
Species: Rattus norvegicus
Database: Enrichr library DrugMatrix
Set type: genes differentially expressed in rat or human cells and tissues after a compound
Resource: https://ntp.niehs.nih.gov/drugmatrix/

Up-regulated or higher (314):
Ndufa5, Srsf5, Gabarap, Pts, Prkd3, Tnfsf13, Cmbl, Mgat4b, Cnn3, Man2c1, Sumo3, Xylb, Nme2, Dnaaf9, Ptcd3, Pgm2, LOC685548, Acly, LOC690109, Fam91a1, Slc22a1, Cx3cl1, Rbis, Chchd3, Cyb5b,
Aspa, Tgoln2, Urod, Id2, Cyp2e1, Apcs, Nr1h3, Rps17, Trim35, Mtarc2, Grhpr, Chpt1, Hsd11b2, Nr1h4, Glb1, Atp6v1c1, Slc19a1, Rpl29, Ankrd13c, Ggh, Atp6ap2, Mrfap1, Mdh2, Cox7a2l, Ephx2,
Atp5mc3, Tsen34, Churc1, RT1-DMb, Slc22a12, Sdcbp, Crtap, LOC494529, Prdx1, Emc3, Tceal8, Selenop, Bkgd, Tmem223, Cdc50a, G6pc1, Cox5a, Mtmr6, Cept1, Cryz, Podxl, Tbc1d10a, Tsc22d1, Os9, Pgam1,
Cul3, Parp16, Ptgds, Snx6, Ptgr2, Tollip, Ehd1, Kmo, Lrp2, Immt, Nudt7, Arl2bp, Nsmce2, Cbs, Pitrm1, Clp1, Acd, Cd63, Cs, Furin, Rtcb, Acox1, Nlrp6, Ddc, Cdhr5,
Lrpap1, Hp, Fam120a, Fbxw5, Anapc2, Lage3, Ndrg1, Marchf6, Dync1li2, Pcbp1, Gc, Cisd3, Krcc1, F3, Rnasek, Plpbp, Gclc, Hadhb, Pnrc1, Ei24, Acta2, RGD1564906, Rpl6, Fbxo9, As3mt,
Nat8f3, Acss2, Rere, Coa5, Kgd4, Necap1, Sorbs1, Defb1, Rab21, Rps3a, Htra1, Slc37a4, G0s2, Cops2, Picalm, Dusp3, Rpl39, Nherf1, Cltc, Nlgn2, Anp32e, Serpina3c, Eif5, Hnrnpm, Palm2akap2,
Gclm, Spred2, Arid2, C1qbp, Psat1, Nptn, Adh1c, Timm8a1, Vdac2, Cops6, Pacc1, Kiaa1191, Gk, Sult1c2a, Tpcn1, Rbpms2, Cd74, Calml4, Ppfibp1, UGT1A6, Galnt11, Nrep, Agxt2, Ppp1cc, Igfbp3,
Sulf2, Ephx1, Polr2f, Uqcrc2, Ubqln1, Ca3, Ivd, Tmem150a, Sephs2, Pah, Vps11, Rab11fip3, Ybx3, Alb, Net1, Vkorc1, Nedd4, Vdac3, Hbs1l, Spp2, Ipmk, Rab11fip5, Cstb, Tmem205, Crat,
Ldhb, HIST1H4B, Bnip3l, Fbln5, Hnrnpk, Fabp1, C7h8orf82, Sptbn1, Atp5f1c, Mycbp2, Bmp4, Zfp36l1, Atp5mc1, Pecr, Snw1, Clk4, Dio1, Cotl1, L3hypdh, Spns1, Grn, Slc29a3, Suclg1, Pgk1, Mrpl32,
Psph, Gpx3, Fxyd2, Uqcrh, Egln1, Gsta3, Fmo1, Mgst1, Mdh1, Odc1, Ermp1, Hexa, Ncbp1, Cand1, Col4a5, Acsl3, Nnt, Lypla1, Clta, Rbm8a, Slc3a1, Apoo, Prelid1, Zfand6, Rida,
Atp5mc2, Memo1, Gsr, Higd2a, Wdr1, Tbc1d14, Slc4a4, Slc25a45, Cycs, Thnsl2, Enpep, Psmd2, Fth1, Scnm1, Clpx, RT1-Da, Wsb2, Ctdsp1, Aldh3a2, Scoc, Atp6v1a, Zfp638, Dlg1, Fam20c, Lyplal1,
Timm13, Auh, Cpped1, Rps20, Ndufa3, Abhd17c, Acy1, Pcca, Btbd1, Acat1, Kifap3, Akr7a3, Apoc1, Sft2d1, Pccb, Nit1, Sod1, Snrpb, Dus1l, Dram2, Amfr, Gal, Aldh6a1, Bpnt1, Mrpl15,
Brox, Sdhb, Igsf11, Glrx3, Hspa8, Tcp1, Acadvl, Dpp7, Bex3, Ccni, Inmt, Fbp1, Pex13, Dnpep

Down-regulated or lower (286):
Abcb10, Abcc4, Acaa2, Acadm, Actl6a, Aifm1, Akap12, Akr1a1, Akr1b1, Akt2, Alas2, Amhr2, Anpep, Anxa1, Anxa5, Araf, Arf5, Armc10, Atf3, Atp1b3, Atp5pb, Atp6v0e2, Baat, Bach1, Banf1,
Bcas2, Bckdhb, Bmpr1a, Bpgm, Brd2, Bsg, Bzw1, C10h5orf15, C18h18orf32, Calb1, Calm3, Canx, Capg, Capn15, Ccn2, Cdc42, Cdh1, Cdk1, Cdk19, Cela1, Chmp5, Chst10, Cib1, Cisd1, Clcnka,
Cldn3, Clk2, Cltrn, Col18a1, Col4a1, Comt, Coprs, Cox14, Cpt1a, Creg1, Crem, Cryab, Csrp1, Ctsh, Ctsl, Cxcl10, Cyb5a, Cyp4a8, Cyp51, Dapk1, Dcn, Ddx24, Ddx6, Dhtkd1, Diaph1,
Dnajc24, Dohh, Dstn, Dusp7, Echdc1, Echs1, Eef1b2, Eif2s1, Eif4a1, Epcam, Espn, Etf1, Ethe1, Etnk1, Fat1, Fcgrt, Flna, Gadd45a, Gatm, Gda, Gdi2, Ghdc, Glod5, Glul, Grem1,
Grpel1, Gstm1, Gstp1, Gstt3, H1f0, Haao, Hacl1, Hadh, Hao2, Herpud1, Hibadh, Hk1, Hmga2, Hmox1, Hoga1, Hspa5, Hspe1, Hypk, Ibsp, Idh3g, Ifrd1, Igfbp5, Inhbe, Irf2bpl, Isoc2b,
Isyna1, Itm2c, Ivns1abp, Jade1, Junb, Kdelr1, Klf6, Klf9, Lamp1, Ldha, Ldhal1, Lgals3, Lias, LOC103690178, Ltn1, Lypla2, Lyz2, Maf, Map3k12, Med1, Mgat3, Mgp, Micos10, Minpp1, Mogs,
Mrpl18, Mrpl28, Mrpl4, Mrps18a, Mrps33, Mrps35, Mrps5, Myh9, Naxe, Ndufb11, Ndufb5, Ndufb8, Ndufv2, Nedd4l, Nme1, Nme3, Nupr1, Ostf1, P4hb, Pabir1, Pbld1, Pfdn1, Pfdn5, Pitpnm1, Pklr,
Plac8, Plec, Plpp3, Pmvk, Ppfia4, Ppp1r1a, Ppp2ca, Ppp3ca, Prdx2, Prkab1, Prph, Psma6, Psmb3, Psmb7, Psmc2, Psmc5, Psmd13, Psme1, Pttg1ip, Pxmp4, Pyroxd2, Rab17, Rab29, Rarres2, Rdh16,
RGD1561181, Rnaset2, Rnpep, Rock2, Rpl10, Rpl10a, Rpl23, Rpl32, Rps10, Rps11, Rps15, Rps19, Rps6, Rps8, Rpsa, S100a13, S100a1, S100a16, S100a4, Samm50, Sccpdh, Scn4a, Sctr, Sec11a, Septin4, Sf3b2,
Slc17a5, Slc22a2, Slc27a2, Slc31a2, Slc38a2, Slc6a18, Slc7a12, Slc7a7, Slco1a1, Snn, Sod2, Spon1, Spp1, Ssr2, Stat3, Stmn1, Stmp1, Stt3b, Sub1, Tagln, Tagln2, Tbca, Tceal9, Tfam, Tff3,
Timcc, Tle2, Tmed10, Tmem252, Tmem256, Tmem50a, Tmlhe, Tnfrsf12a, Tnfsf12, Tns1, Tpm2, Tpm4, Tpt1, Trappc6a, Tsc22d4, Tspan3, Tspan8, Tuba1b, Tubb4b, Txn1, Txndc15, Txnip, Tyrobp, Ube2b, Uhrf2,
Umod, Use1, Usp2, Usp5, Vmp1, Vps51, Wfdc2, Wls, Ypel3, Zeb1
